Organism: Mus musculus (genes given as human orthologs)
Source: Harmonizome dataset RummaGEO Gene Perturbation Signatures
Set type: gene perturbation
Association: gene-gene perturbation associations by differential expression of genes across RNA-seq samples from NCBI GEO
Measurement: gene expression by RNA-seq

Decreased expression (34):
ADGRL4, BAHD1, C1QL2, CAMK2A, CD63, CFP, CLEC4G, CLN6, CRACD, CXCL13, DNM1, EIF2S3, EMILIN1, FGD5, FOXK1, IGF1R, ITGB4, KDM5C, KDM6A, MARCHF9, MINK1, NKD1, NR2F2, PHLDA3, PRRC2B,
SAMHD1, SCAMP5, SDC4, SEMA6B, SH3BGRL2, SH3PXD2A, SKI, SLC6A8, VSIG8

Set: GSE41879_1_v_5_samhd1_mouse
wt macrophages (s1056 s1075) strain c57bl/6 age weeks sex female wild type peritoneal mouse vs ko macrophages (s1056 s1075) strain c57bl/6 age weeks sex male samhd1 peritoneal mouse (RummaGEO, )
Study: GSE41879
Link: https://rummageo.com/term-search?q=GSE41879
